Idoxuridine_NCI-H23
Homo sapiens, Harmonizome dataset Tahoe Therapeutics Tahoe 100M Perturbation Atlas

Idoxuridine perturbation in NCI-H23 cell line (Tahoe Therapeutics)

Set type: drug perturbation
Association: gene-drug perturbation associations by differential expression of gene following drug perturbation
Measurement: gene expression by RNA-seq

Increased expression (100):
AKAP12, HSP90AB1, HNRNPA2B1, PABPC1, TXNRD1, PCBP2, ERRFI1, AHNAK, RAD51B, KTN1, TRIO, TPM3, NPM1, XPO1, GRAMD1B, CSDE1, KDM2A, COPA, DNAJC5, ZCCHC7, GNAI3, HERC4, PRKDC, UBC, RERE,
LRPPRC, USP34, MORF4L2, TOP2A, EEF2, OGA, SLC2A3, MYH9, UBR5, CANX, UBR4, RBM39, JMJD1C, SMAD3, PPP2R5E, EIF3A, EIF4B, CSNK1A1, SET, PPP6R3, UBE2H, PGK1, SNRNP200, MACF1, APP,
SYNE2, PTK2, ERC1, SPAG9, DYNC1H1, ANO6, RPL3, RPL4, PUM2, NCAPD2, CLTC, BIRC6, FMNL2, SPTBN1, ITGB1, ANKRD36, LDHA, VMP1, KLF7, SFPQ, BNIP3L, AGAP1, CTNNA1, EEF1A1, FXR1,
MYL6, ADAR, USP9X, ENO1, RSF1, ANXA5, CRIM1, NUP58, KDM3A, ZNF292, TLN1, CKAP5, RBM25, RTN4, ZNF638, SYNCRIP, HELZ, ACTN1, YWHAZ, KMT2C, ITCH, ATP13A3, CEP192, GDI2, XPOT

Decreased expression (100):
GAPDH, TMSB10, TFPI2, EGR1, RPL35A, RPLP1, RPS15, RPS29, RPL37A, RPS21, RPS10, RPL34, RPL19, MT2A, RPLP2, RPS8, RPS19, RPS6, PTMA, MYL12B, RPL37, FTL, S100A11, TPT1, RPL38,
RPL36, RPS23, HLA-B, RPLP0, RPL32, PFN1, RPS13, YWHAB, RPL9, RPL23, HSP90AA1, RPS25, RPS27, RPL31, IER3, RPL28, ATP5F1E, RPS27A, IGF2, RPL8, RPS24, RPL36A, RPL26, RPS14, IFI6,
MDGA2, RPL12, RPL11, FUS, RPS16, RPS17, RPL17-C18orf32, GSTP1, EIF1, RPL35, RPS20, VDAC1, PRH1, SEC61G, ACTG1, UBA52, HMGB1, EIF5B, RACK1, RPL13A, RPL30, UBB, RPL5, CCND1, RPS3,
GNAS, COX4I1, HELZ2, TAPBP, WNT2B, DNAJA1, MAP1LC3B, PPDPF, PHLDA1, COX7A2, S100A10, COX5B, MYL12A, PSMA7, FAM162A, NDUFA1, ATP1B3, RPL7A, CCNI, ASTN2, RPS2, TBCA, NME2, RPS26, COXFA4
